Hl-60 Following Different Compounds GSE124422 3
Homo sapiens, Enrichr library RNAseq Automatic GEO Signatures Human

Study: GSE124422
Set type: genes differentially expressed between conditions of a GEO RNA-seq study

Up-regulated or higher (250):
RUNX3, CD38, TPM3P9, SLC23A2, FAM43A, SAMHD1, STX1A, ICAM1, IFNAR2, FGR, FAM20C, RP11-749H20.3, ZNF687, VASH1, ITGA5, NOTCH2, NFATC2, TMC6, ATP2A3, DENND6B, ARHGAP27, SMAD3, NFATC1, GRK6, HIVEP3,
SIPA1, ARIH2, NDRG1, TYK2, SNTB1, ADGRG5, RHOBTB3, SEMA4B, ARHGAP4, LCP2, SEMA4D, ATP9A, ITGAX, CCR1, JARID2, BAZ1B, SOCS3, ST3GAL1, C16orf54, SLC5A3, PMAIP1, HNRNPLL, SMOX, PLEKHO1, XBP1,
ANGEL1, BICDL1, CHD7, B4GALT5, HSH2D, CXCL8, PTP4A3, HBEGF, IL31RA, INAVA, CEBPA, CD55, MON1B, SLA, SLC45A4, MAPKAPK2, DDIT4, UBAP1, DMAP1, BIK, BCL2A1, RAB11FIP1, SH3BP2, CTSA, CCR5,
GTF2E2, CXXC5, CTNNB1, IER3, ANTXR2, SIRPA, ULK1, NAPSA, ASRGL1, RASSF4, RMDN2, PTPN7, MLXIPL, ADORA2A, PPFIA4, KLF13, SOWAHD, PDP2, SKIL, CTSZ, CCL2, DNAJB12, SCUBE1, SYTL1, SLC2A5,
PLEK, PDLIM5, ARFRP1, AHDC1, ATP13A2, ASB2, KIF21B, PSTPIP2, CASP9, KANSL3, ARL8A, CD300LB, KIAA0513, MYO10, OGFR, MYBPH, SERPINB1, SFXN3, TBC1D29P, TNNI2, TRIB1, ARHGEF3, LRRC25, CEBPE, CDKN2D,
EIF1B, CYRIA, ATG2A, PRAM1, ITPK1, GAS7, CD1D, CD244, CCR2, CYTH4, PLCB2, SPECC1, NHERF1, PIK3CG, SLC44A1, TRIM38, SNN, BCL7B, SUCNR1, TRIM14, VSIR, CEBPB, NEDD9, DHRS3, ALOX5AP,
MYADM, TBC1D8, PGS1, PDCD4, ACSL1, CDC42EP4, CREB3L2, GRN, TAB2, FLOT1, SMIM3, IRF1, HPD, NCF1, MKNK2, CEP72, P2RX1, NRP2, NRIP1, ITPKB, ETV6, CYTH1, SLC16A3, RNF122, NCF1B,
ADAP1, HPCAL1, ARHGAP12, BNIP3P41, NTSR1, LBR, MRPS6, HIPK2, TBL2, KCTD5, GFI1, KSR1, TMEM156, GPR132, CSF3R, CCDC88B, ENDOD1, LYN, RCSD1, SLC43A2, KCNC3, AGO1, PDZD7, VASP, CIP2A,
SH2B3, RGS16, CD180, CREG1, CACNA2D4, CYBB, P2RX5, DBNL, RETREG1, EFNB2, RAB44, BTG2, ELF4, TLR5, RAB3D, CARINH, SEL1L3, GNG2, ZNF585A, SEC11A, NAPSB, LILRA5, NCOA3, HIC1, OLR1,
VAT1, RUNX2, KAT6B, CORO2A, HIVEP2, APLP2, ARHGAP45, ARHGAP44, EPG5, B3GNT8, STK38L, NCF1C, TTLL4, RHOQ, LFNG, EHD1, FAM117A, PPP1R16B, KAZALD1, NAGK, FAM171A2, CHI3L1, PIK3R5, PKN1, ITPRIP

Down-regulated or lower (250):
KLHL21, RRP9, BAHCC1, MTAP, REEP5, PTDSS1, TMEM201, FGFRL1, RNF125, TBC1D2B, URB1, SDC2, RRM2B, KLF4, RGS19, SLC38A1, TMEM97, DENND1B, AMPD2, PRLR, PROK2, OGFRL1, MPO, MANEAL, BCL11A,
CCDC86, DTNA, PLEC, ST6GAL1, KLF16, HS3ST3B1, PDE3B, PDXP, PLCL2, EMB, JAG1, LPAR5, KCNN2, SLC39A10, SHISA2, POLR1G, SAP30, ERLIN1, DGKE, TNFRSF10A, MTSS2, PALM2AKAP2, DDN, RFLNB, CA2,
STK17B, FOSL1, CDC42EP3, ERF, HK2, DLX2, ELF1, WDR3, MAFK, TLE1, ZBTB2, JUN, TDRD7, ZCCHC2, AMER1, MIMS1, SLC7A5, TLR2, HDAC9, OTULINL, DLX1, JADE2, OPN3, SIX4, ABCF2,
CDC25A, AEN, HHEX, ZNF516, PAK1IP1, FILIP1L, FKBP4, HILPDA, MARS2, SOX12, SIMC1, POP1, OLIG2, GATA2, GPR85, RXRA, NLE1, RGS18, NOC3L, BCL7A, PLCB4, HOMER1, POLR1B, CHML, NEIL3,
KCNA3, RRP12, KLHL18, MAPK14, FCGR1BP, TASL, SLC35F2, GEMIN4, TENT5C, LRRC8C, GLS, MDFIC, PARP8, PDCD11, SPRY4, NOL6, EEIG2, PDCD2L, PPRC1, NR2F2, GABRA4, CHST2, GPR65, XPO5, TRIB3,
CLEC5A, ENTPD1, UTP4, NFE2L2, NAV3, DUSP3, SIAH2, TAGAP, PITPNB, KBTBD6, PNO1, RHOBTB2, STEAP3, FRY, NOP2, PIP4P2, ABCB10, SLC2A4, TGFBR1, NOG, PAG1, POLR1F, ST3GAL4, IRS2, MYB,
INKA1, ADAMTS1, ATP2B1, SERPINB8, SLC39A14, CD47, SLC8A1, FCGR1A, KLHL8, SERPINB2, FLRT2, MYBBP1A, ANKRD27, INPP5A, KLHL23, HGF, FOXN2, PNP, AMD1, CDR2, PWWP2B, MEF2C, EBF3, CISH, TNFAIP8,
ADSS2, PTGER4, TNFRSF21, TFAP4, TSLIG3A, LRP8, SLC19A2, SLC4A7, WT1, LRFN4, ESF1, LGR4, SFMBT2, RP5-862P8.2, POLR1E, DUSP2, COA7, EMILIN2, UBL4A, NIN, SLC20A1, TBC1D30, NABP1, FJX1, SERTAD2,
MFSD2A, MYC, POLR3G, CH507-9B2.5, SLC1A3, TNRC18, SEPTIN5, FOXA1, SPNS2, GEMIN5, LAMP5, DDX31, ITPR1, PPAT, SLC43A3, SLC1A4, TMTC2, PTCH1, CLEC12A, FYN, BCL2, URB2, TEF, PLD6, AK4,
NRROS, MAPK6, FOSL2, CHST11, RPUSD1, E2F5, POGK, STC2, AIRIM, METTL9, SLC2A1, BMP8B, KCNQ3, BBX, HDAC7, SLC7A2, GOPC, LYZ, TP53BP2, STARD13, TSHZ3, CBX6, SLC25A25, EPB41L3, MEX3A
